# Mouse oculomotor nucleus 18 months vs 30 months GDS1280 aging:4

Organism: Mus musculus
Source: Enrichr library Aging Perturbations from GEO
Set type: genes differentially expressed between older and younger samples
Resource: http://www.ncbi.nlm.nih.gov/geo/

Up-regulated or higher (241):
Abca2, Abcb6, Acadm, Acsl3, Adarb1, Ahnak, Aldoa, Ank2, Ank3, Apod, Arhgap21, Atg13, Atg3, Atp1a2, Atp5f1c, Atp5pf, Bag1, Bcas1, Bex1, C1d, C1qa, C3, C4a, Ca2, Calr,
Capzb, Cat, Ccdc47, Cd59a, Cd74, Cd81, Cetn3, Clstn1, Cltc, Coxfa4, Cpe, Cryab, Csde1, Csf1r, Cst3, Ctnna1, Ctss, Daam1, Ddx3x, Dgkz, Dmxl2, Dpy19l1, Dpysl2, Echdc1, Eef1a1,
Eif3a, Eml2, Eno1, Extl1, Trf, Fabp7, Fam171b, Fau, Fcer1g, Fcf1, Fermt2, Flnb, Fth1, Gab1, Gatm, Gfap, Gltp, Gpi1, Gpm6a, Gpm6b, Gpnmb, Gsn, Gstm5, Gstp1, Hba-a1,
Hbb, Hcfc1, Hectd1, Hectd4, Hexb, Hipk2, Hmgb1-ps7, Cpd, Hspa8, Hspd1, Ids, Ifngr1, Inpp5b, Inpp5f, Insig1, Itfg1, Itih3, Itm2b, Itm2c, Kif5c, Klk6, Lamp2, Litaf, LOC100134871, LOC100363005,
LOC100911177, LOC100912222, LOC100912446, LOC652955, LOC679885, LOC686774, LOC688473, LOC689574, LOC689991, LOC691807, Lrp1, Lsamp, Lsm14a, Luc7l3, Macf1, Map1a, Mapt, Mgst1, Msi2, Msmo1, mt-Co1, mt-Co2, mt-Cytb, mt-Nd1, mt-Nd2,
mt-Nd3, MT2A, Mag, Mycbp2, Myrf, Nap1l5, Napg, Ndfip1, Ndrg1, Ndufb1, Ndufb11, Ndufb2, Nefm, Nnt, Nop10, Npc2, Nucleolin, Nudcd3, Olfm1, Olig1, Oxr1, Pabpc1, Pacs2, Papss1, Pbx3,
Pdcd10, Pllp, Plp1, Ppia, Ppib, Ppp1cb, Ppp5c, Ppt1, Pptc7, Prdx1, Psmb2, Ptges3, Ptprd, Ptprn, Qdpr, Rfk, RGD1309676, RGD1562952, RNASET2, Rnf14, Rpl18a, Rpl21, Rpl23a, Rpl26, Rpl3,
Rpl31, Rpl35, Rpl38, Rpl4, Rpl7, Rpl9, Rps13, Rps15a, Rps18, Rps21, Rps23, Rps26, Rps27, Rps29, Rps6, Rps7, Rsrp1, RT1-BA, RT1-BB, RT1-DA, Rtn1, Sarnp, Scamp3, Scg2, Scn1a,
Scn4b, Selenop, Septin4, Septin7, Sgk1, Siral2, Sirt2, Slc12a2, Slc22a17, Slc24a2, Snrpg, Spart, Sppl3, Srp14, Srrm2, Srsf5, Stard3nl, Sumo1, Tmem176a, Tmem176b, Tmsb4x, Tmt1a, Tpt1, Trak2, Trim2,
Tspan7, Tubb2a, Ubb, Ubc, Ubl3, Ubqln2, Ufc1, Uqcrb, Usp33, Vapa, Vgf, Wscd1, Ywhaq, Zfp612, Zfp638, Zfp644

Down-regulated or lower (359):
Gja1, B4galt6, Nsg1, Txndc15, Kif5a, Ptgds, Gdi2, Fez1, Ppp2ca, CKMT1B, Gpr37l1, Fam133b, Snrpd2, Arf1, LOC100360491, Atp1a1, Glo1, Laptm4a, Zfp36l1, Rps5, Morf4l1, Cs, Aldoc, Txn1, Mboat7,
Skp1, Rit2, Tuba1c, Tcf25, Adhfe1, Paics, Lbh, Serinc3, Timp2, Snhg11, Sptan1, Eif5a, Hap1, Nnat, Dennd6a, U2af2, Eno2, Bhlhe41, Mdh2, Cox5b, Rpl8, Ndufb5, Ywhab, Chchd10, Caly,
Ddx24, Tnk2, Rps10, Actg1, Ip6k1, Vamp1, Ndufv2, Penk, Pkm, Gstm1, Tmem59l, Vamp2, Bcat1, Ywhaz, Ddost, LOC679475, Reep5, Vcp, Pianp, Shisa5, Necap1, Psmb1, Lynx1, Fgf13, Mocs2,
Rmnd5a, Ndufa6, Dync1i1, Snu13, Stip1, Ndrg4, Mapk3, Rab11b, Gng3, Zcchc12, Slc24a3, Rabac1, Trappc1, Uba1, Ube2s, S100a16, Oat, Cct4, Rogdi, Rnd2, Ndufs5, Pcsk1n, Pabpn1, Tspyl2, Rps8,
Pnma8b, Snrpn, Oaz2, Cbarp, Pebp1, Atp9a, Hnrnpc, Prdx2, Syp, Cadm3, Cmas, Trim35, Copz1, Dynll1, Eif4h, Acot7, Tppp, Th, Fxyd6, Ctsb, Ran, Myl6, Slc25a23, Ncdn, Btf3,
Cox7a2l, Scn3b, Nptn, Atxn7l3b, Rps9, Hp1bp3, Brk1, Tsc22d1, Stmn4, Glrb, Mlf2, Tecr, Spcs1, Prdx6, Prkacb, Acsl4, Mrpl55, Cyfip2, Hpcal1, Pea15a, Cetn2, Atp6v0a1, Rpl7a, Plekhb2, Mif,
Slc12a5, Mgst3, Eif3g, Oga, Nomo1, Ap1s1, Got2, Atp5po, Hras, C1qbp, Schip1, Rplp1, Morf4l2, Nsg2, Otud5, Glud1, Rap1gds1, M6pr, Ntsr2, Klc2, Cox7b, Pmch, RGD1564450, Bsg, Scamp1,
Atp1b2, Aco2, Ndufab1, Atp6v1e1, Psmb7, Basp1, Calb2, Rab28, Tmx4, Rraga, Eprs1, Zfr, Add3, Ube2l3, Scoc, Rps27a, Syn1, Gabarap, Uqcr10, Eif6, Gabrb1, Maob, RGD1562987, Cbln1, Atp6v1b2,
Oaz1, Ndufb9, Atp6ap1, Pgd, Mrps7, Psma6, Aplp2, Sdhc, Dnm1, Sptbn1, Rgs4, Snx3, Ppp3r1, Podn, Iscu, Marcksl1, Vamp7, Fxr2, Gabbr2, Cbx6, Hnrnpk, Ndn, Trib2, Cox5a, Rfx5,
Tspan3, Cct6a, Rnf34, Snap25, Uqcrc1, Gnao1, Bcan, Coprs, LOC679823, Alg2, Gaa, Rtn3, Rab6b, LOC100360150, Rpl17, Usp5, Ppp2r5b, RGD1560212, Ghitm, Atp5f1b, Pcbp1, Cycs, Eef1g, Mapk9, Ncs1,
Atp1a3, Slc17a6, Atp5mc1, Ppp2cb, Dennd5a, Wdr83os, Tmed10, Selenow, Syt11, Ttyh3, Epb41l3, Eef1a2, Cox8a, Stub1, Tmbim6, Yme1l1, Ywhah, Prkaca, Zmym2, Tm7sf3, Grina, Wbp2, Magee1, RGD1311899, App,
Prkar1b, Smpd1, Sae1, Ptpa, Atxn10, Cox4i1, Pygb, Mobp, Dynlrb1, Rab6a, Thoc5, Psmc5, Pcnp, Akr1a1, Slc25a5, Rgs7, Thy1, Ankrd40, Faim2, Hacd3, Pgk1, Mrpl17, Ap2m1, Polr2m, Dnajc5,
Tspyl4, Abi2, Kifap3, Pdha1, Cisd1, Lman2, Suclg1, Aktip, Arhgef4, Tpi1, Sod1, Tagln3, Stx12, Acly, Hspa13, Hnrnpa0, Rps19, Uqcrfs1, Camk2g, Timm23, Ahcyl1, Slc1a3, Maged1, Spock2, Nucb1,
Gcsh, Rps16, LOC691995, Scg5, Ube2o, Hk1, Stx1b, Mff, Tmem151a, Flywch1, Pitx2, Calb1, Stmn2, Usp11, Tjp1, Nefh, RGD1312005, Eid1, Atp5mc3, Nisch, Tmx1, Nsf, Habp4, Gap43, Stmn3,
Ddx23, Rrp1, Ankrd46, Sult4a1, Atp6v0c, Eef1b2, Ttr, Ensa, Cox6a1

Study: GDS1280
